Organism: Homo sapiens
Source: Harmonizome dataset LINCS L1000 CMAP Chemical Perturbation Consensus Signatures
Set type: small molecule perturbation
Association: gene-small molecule associations by differential expression of gene following small molecule perturbation
Measurement: gene expression by L1000 assay

Increased expression (211):
ALDH6A1, CLIC2, GCFC2, NMRK1, RPAP3, SLIT2, TOX, DYNC1LI2, MBIP, TNFAIP1, RPS18, SEM1, RAB28, MAN2A1, BTN3A1, ICAM1, UBE3B, OLFML3, BDH2, LMBRD1, STX6, VEZF1, RPL23A, ICAM3, PRPS1,
SUPT7L, ARID4B, MBTPS1, RWDD3, PDS5A, EDIL3, PKN2, CHD9, RPS10, MSH3, CRTAP, ENPP4, FAM149B1, ERAP1, LY96, PTPN2, PIGK, CXCL13, FEZ2, ARMCX3, RAP1A, UTP25, PTP4A2, BTN2A1, SLC25A24,
USP6NL, TTC28, APPBP2, RPL6, RAB3GAP2, RPS23, CDH11, SLC10A3, NTRK2, RPL7A, CSTF2T, IST1, MDFIC, TMEM260, ARMCX2, BTN3A3, SLC26A2, STK17A, KCTD12, ANGEL2, CLIP1, ZBTB1, YTHDC2, MTMR2, LUM,
IL6ST, STX2, MAN1A2, NEMF, PAM, PER3, BCL6, SPRY1, TMED7, ZDHHC17, ANK2, CHMP3, DUSP6, MEAF6, MINDY3, SEH1L, ELF2, POGK, PJA2, EXTL2, RPS15, CCNT2, BLTP3B, TRDMT1, WDR59,
KIN, EPS15, MSANTD2, C1GALT1C1, PRP4K, MYLIP, PTPN21, ERC1, WDR48, BTN3A2, FPGT, TMEM59, DDX5, DARS2, DDAH2, TBC1D19, NDFIP1, RAB33A, ADAM12, PCYOX1, ZSWIM1, CTSC, BACE2, FERMT2, GALNT10,
P2RX4, PRPSAP2, KLHL20, STAG1, SCN9A, NME7, SLC25A46, RORB, PRKAA1, KDELR3, PPP2R5A, MCFD2, MSL3, DDR2, PSMD7, SERINC1, BAG5, PRKCQ, LRAT, PAFAH1B1, PRG4, MCCC1, DNAJC24, TRMT61B, GFPT2,
NF1, FBXW2, AASS, SECISBP2, TRAF5, ENPP2, DST, TPBG, AHR, VCPKMT, LIPT1, TEFM, DPYD, ITGAV, ETV1, CLCC1, RPL31, COX7C, WDR7, LEPROTL1, ZNF24, DNAJC10, ZNF302, RBMS3, TMED5,
NCALD, LIMA1, PIK3CA, CD46, MCUB, PGM3, CDC50A, RBM34, SLC33A1, MAP4K3, ADD3, LOC730101, FBXO21, SRPK1, METTL18, DBT, DNAJC12, PCDHB11, INTS12, POP5, TAC3, BCKDHA, TSPAN3, RECK, CFDP1,
OTC, PGRMC1, EMC6, TBCE, VAMP7, SPRY2, BHLHE40, AGA, CNOT8, SLC19A2, PDGFRA

Decreased expression (285):
ALPG, NME1, GNAI2, IFNB1, RECQL4, POLM, MAGEB2, GPS1, ANGPTL4, MDH2, REEP2, ATP5F1D, POLR2E, FGFR3, POLR2L, FAM76A, GDF15, ADRM1, ILK, CPNE7, SLC25A22, IFNA10, CSF3R, RPUSD2, IFNA14,
C5AR1, SRM, SLITRK2, RRP9, UBE2O, GFUS, SLC2A8, CPSF1, S100A14, EPHB4, ZC3H3, KIF25, TOMM40, IKZF3, NOTCH4, AP2S1, TRAPPC14, SLC7A4, HMGB1, ZNF446, POLE, POLD2, AHCY, BCORL1, HMGA1,
OR7C2, P4HB, CHMP4A, DNAAF1, CSK, SPTBN5, GALE, CD37, FAM153A, GRM2, TAS2R13, KIR2DS4, COX5A, CELF1, POP1, LSR, HRK, SLC7A1, CDC34, RGCC, DUS1L, UBAP2, ATAD3A, INTS1, PAFAH1B3,
PKD2L1, XRCC3, BLMH, SLC16A3, DEF8, RBM38, MST1, NCAPH2, ZNF408, EREG, SLC47A1, MCM7, TCL1A, POU2F2, NF2, PTDSS2, DNAAF5, PPP1R2C, TKTL1, PACC1, PILRA, SOX15, NTSR1, RNF43, CARS2,
GNAZ, TRAPPC9, KCNAB2, NPLOC4, CEP131, TMEM40, ADPGK, SFMBT1, SEMA3F, SLC6A8, AEBP1, MAPKAPK3, CDT1, PRSS50, GRINA, JHY, ZNF384, SPDEF, ADISSP, SLC22A14, RPL13P5, SNRPD3, MACROH2A1, FARP1, GJB5,
MYDGF, C1orf35, CTDSPL, B3GALT5, NOC2L, NOP56, CTNNBL1, TMED3, SLC52A2, SIRT7, INCENP, KANK1, RAB25, CLN6, FAM90A1, HSF2BP, FRS3, TPRA1, PPP1R26, CD5, DGKG, NEK3, RPS28, ZNF629, CXXC1,
TRANK1, ALOX12, MRPS2, PAGE4, SDC1, DPP6, GPR4, HSPBP1, POLR2J, GGA3, SLC26A6, REG1A, TSPO2, APEH, GAL3ST1, EIF4A3, CYB5R3, PSPN, ANKRD36, CHRNA2, PARP6, AEN, NAA80, B4GALT2, CYB561D2,
ZNF337, ZBTB44, LIMD2, RGS14, SLC39A4, BARX2, MZT2A, TRPV6, TMEM143, WDR74, RAD54L2, TMED9, MRPL23, RRP1, NOC4L, MEGF6, PKMYT1, ELOA2, KCTD17, CNP, TUBB6, FUT3, SNRPA, WDR73, HSF1,
OSGIN1, KIR3DL3, GM2A, ASMTL, ZC3H4, SRRT, RASAL1, MMP24, SQOR, UBE2S, SIRT6, FAU, MRPL12, RAB30, GNB5, SIM2, UCKL1, EPB41, PTBP1, ELP5, AGBL2, SLC25A10, PSMD13, PATJ, PRDM12,
CHRNA10, PYGB, TP73, ATP1B3, HK1, CLUH, SNAPC2, TGM3, NXPH3, MTCH2, AMBRA1, LOXL3, WASF2, DNAJC11, GALNT14, CDKN1A, ADAP1, ATP6V1F, HTR4, CNTFR, TRMU, HRAS, SMG7, BOP1, MBD3,
RUVBL2, STIMATE, FTCD, BTNL2, GHRH, TMEM74B, KCNJ10, FBXO41, FURIN, RCL1, ESD, ALK, ARMC7, BARX1, GNLY, CELSR3, ABCB8, CRYBB2P1, TRHR, LINC00652, BICDL1, EML3, EIF3B, RORA, ESPL1,
OR7E24, TCF20, PSMC1, TMEM51, ZNF34, NTRK3, TALDO1, GGA1, IMPDH2, TLX1

Gene set: BRD-K61886116
